# kinetin

Organism: Homo sapiens
Source: DSigDB
Evidence: expression signature from Connectivity Map microarrays

Down in HL60 cells (3):
- LGR4 (leucine rich repeat containing G protein-coupled receptor 4)
- PRP4K (pre-mRNA processing factor kinase PRP4K)
- TPD52 (tumor protein D52)

Up in HL60 cells (1):
- RPS11 (ribosomal protein S11)

Down in MCF7 cells (1):
HMGCS1

Up in MCF7 cells (2):
- IFI27 (interferon alpha inducible protein 27)
- IFITM1 (interferon induced transmembrane protein 1)

Up in PC3 cells (12):
- DNAJC22 (DnaJ heat shock protein family (Hsp40) member C22)
- GINS4 (GINS complex subunit 4)
- GUSBP9 (GUSB pseudogene 9)
- PGK1 (phosphoglycerate kinase 1)
- LRRC37A3 (leucine rich repeat containing 37 member A3)
- ATM (ATM serine/threonine kinase)
- GNL3L (G protein nucleolar 3 like)
- ANKRD12 (ankyrin repeat domain 12)
- RHEB (Ras homolog, mTORC1 binding)
- GUSBP3 (GUSB pseudogene 3)
- LOC100653061
- ZNF652 (zinc finger protein 652)
